RBM22
Homo sapiens, CM4AI KOLF21J CRISPRi Gene Perturbation Atlas, Harmonizome

Up-regulated genes (328):
ABITRAM, ABO, ACADSB, ACKR4, ACOT9, ADAMTS9, ADORA2B, AMPD2, ANKIB1, AOX1, AP1B1, AP1G2, APBA1, ARFGAP3, ARHGAP22, ARHGAP4, ARL2BP, ARNT, ARRDC4, ASAH2B, ATP1B2, AXIN2, BBOX1, BCHE, BOC,
BTG2, BTN2A1, C1orf115, C1orf210, C1orf94, C4orf46, C5orf24, CA14, CACUL1, CALCRL, CAMK2N1, CAPN15, CAVIN4, CBX7, CC2D1A, CCDC158, CCDC24, CCDC80, CD300A, CD58, CD74, CDC42EP4, CDK5RAP3, CERS3, CHFR,
CHST2, CLC, CLK1, CMTM1, CNGA4, COMMD4, COPB1, COQ9, CPT1C, CUL4B, CUL9, CYB5R1, CYP11A1, DDX60L, DEGS1, DERL3, DNAH10, DOK6, DYNLT5, DZIP3, ECM2, EFCAB10, EFNA2, ELF1, ELL,
ELP2, EPB41L4A, ERCC6, ERMARD, ESRRG, ESYT3, EXOSC4, FAM120C, FAM124B, FAM186B, FAM209A, FAM3B, FASTKD5, FAT4, FCHSD1, FCSK, FGFR3, FHOD1, FLAD1, FLT3, FUT3, GABRB2, GAL3ST4, GAP43, GARIN2,
GFER, GLTP, GPR27, GREB1L, H2AX, H2BC12, H2BC4, HID1, HRH3, HSBP1L1, HTR1D, IFT22, IFT27, IL17RE, INAFM1, INAFM2, INTS15, IRF7, ITPRIPL1, KAT5, KCNC3, KCNC4, KCNJ3, KCNJ4, KCNN3,
KCTD15, KCTD7, KIF9, KLHL9, LENG1, LIG4, LINGO3, LMBRD2, LNX1, LOC124902694, LRRC23, MAFA, MALRD1, MBD6, MBLAC2, MBNL3, METTL14, MFSD1, MICALL2, MIIP, MMAB, MMUT, MOB2, MOK, MRO,
MRPL18, MTHFR, MTMR6, MTURN, MUC19, MUCL3, MYCN, MYOCD, NAA40, NAA80, NAAA, NDOR1, NEMP2, NFIL3, NGF, NINJ2, NLGN3, NME8, NMNAT1, NOL6, NPY5R, NR3C1, NTN1, NUDT14, NYNRIN,
OCEL1, OLFML2B, OMG, OR10AG1, ORM2, OSR2, OXSM, P2RX4, PAQR9, PCGF5, PCSK1N, PDE4B, PER2, PIGBOS1, PITPNM1, PLOD1, PLPP4, PLPP6, PLPP7, PLPPR2, PLPPR4, PNPLA7, POLM, PPP1R17, PPP3CB,
PRELID3A, PRELID3B, PRICKLE4, PRKACA, PRKCE, PRMT7, PRPF4, PRTG, PSMC6, PWWP3B, QRICH2, RAB3D, RASEF, RASGEF1A, RDH10, RETSAT, REXO5, RGPD5, RHOG, RNF122, RNF14, ROGDI, RPP25L, RSBN1L, RUBCNL,
RXRB, SAPCD1, SATB2, SCN2A, SCN4B, SERPINF1, SERPINI1, SERTAD3, SETD6, SETD9, SGSM3, SHTN1, SIT1, SLC10A1, SLC1A6, SLC25A22, SLC25A46, SLC27A3, SLC29A3, SLC35A4, SLC35G1, SLC7A14, SLIT1, SMARCD3, SMIM10L2B,
SNX7, SOCS5, SPATA2, SPIN3, SPMIP5, SPNS2, SPRYD7, SPX, SRGAP2B, SRPRB, STARD5, STBD1, SULT1C4, SYCP3, SYTL1, TAF6L, TBC1D25, TCEA2, TCL1B, TDRD7, TEC, TFAP4, THAP6, TIGD5, TIMM21,
TIPE1, TLE2, TLL2, TMEM144, TMEM150A, TMEM169, TMEM187, TMEM216, TMEM220, TMEM255B, TMEM269, TNFSF12, TOGARAM1, TPD52L1, TRIM17, TRIM32, TRIM46, TSBP1, TTC39C, TWIST2, ULBP3, UPK1A, USHBP1, UTP14A, VWA1,
WASF2, WDSUB1, WNT5B, XG, XKR7, YPEL2, ZBTB17, ZC3HAV1L, ZEB1, ZFYVE1, ZGPAT, ZNF112, ZNF157, ZNF223, ZNF226, ZNF273, ZNF311, ZNF385C, ZNF41, ZNF416, ZNF552, ZNF564, ZNF687, ZNF771, ZNF799,
ZNF816, ZSCAN1, ZSCAN20
